Gene set: K562 FASUDIL 10UM 24H
Species: Homo sapiens
Database: Enrichr library Sciplex Drug Perturbation Signatures 2025
Set type: genes differentially expressed after treatment with a drug or compound
Resource: https://jaspar.elixir.no/

Up-regulated or higher (496):
CAPZA1, ARHGAP15, KAT6B, EHMT1, CAPN15, DYRK1A, LYAR, FKBP5, FKBP15, AFMID, FHIT, RAP1A, CEP104, KRT18, CMBL, RAB5A, ORAI2, TOGARAM1, GDA, MLXIP, RAD23B, AGO3, NOL10, HDAC4, SRSF4,
TBCA, KDM4C, EP300, RBBP8, SMG6, NRM, INTS6L, TNRC6C, AGL, ZFAND6, NR2C2, ERO1A, SUPT16H, SPATS2, ANXA11, WWP2, TNIK, PRKCB, ETFA, KPNA6, ANKRD12, LRPPRC, EIF4E, ERP44, TLK1,
ZCCHC7, RAB28, DLGAP4, MICU1, ESRRB, SNRPC, NEMF, DCAF13, MICAL3, ANKFY1, PRKAR2A, ACACA, XPO7, TBC1D5, ARHGAP6, USP48, AK2, SLC30A9, ASXL1, FAM241A, VPS41, GNAQ, GOLGA4, MAP3K5, LYL1,
SOS1, ABCC1, CCM2, FDFT1, GON4L, ASCC1, LRP8, PTDSS1, ACSL4, RAB27A, ATRX, UBR1, NCAM2, SLC35D4, PPM1B, WDR59, VPS13B, PHIP, STT3A, LAPTM4B, RTF2, BLOC1S6, FLVCR1, SLC9A8, USP9X,
FOXK2, ZNF385A, ACTG1, ZBTB35, SRPK2, SEL1L3, PHF14, VDAC2, TCF20, TMEM168, RFESD, RREB1, ANK3, IL6ST, MED27, YWHAE, SPPL2B, CRPPA, EZH2, MEGF9, HNRNPU, NUP214, FBXO34, TM9SF4, HBG1,
SSH2, TRIM44, NFIA, MAP2K5, MYO6, SKA2, BMPR1A, MAST2, NLK, SLC25A42, RPL7, CPSF3, MARCHF6, LNPEP, AK4, PIKFYVE, SCMH1, SRRM1, RCOR3, UBC, SORT1, LYN, YME1L1, LONP2, RHAG,
RPL37A, GOLGA2, NFRKB, APBA2, CAB39L, PI4KA, PKM, ANKRD13A, MIB1, CUX1, ADGRB3, PA2G4, MCM6, DDX56, RORA, PMEPA1, NACC1, FBXW8, CFLAR, TMOD3, BPTF, PHKB, SLC25A16, PPP4R3B, PLD3,
MSI2, BMPR2, CLIC4, PAN3, RPS28, CSNK1A1, DPEP2, TCP11L1, LEPROT, MRNIP, AFF4, ACBD3, GRB10, GOLIM4, USP42, FNBP1, MCPH1, XRCC5, MKI67, SFXN1, DHX8, PTOV1, GNB1, TUSC3, ASXL2,
RICTOR, HSPA5, SLC39A11, EEF2, CPEB4, TTC27, HIVEP1, MAP3K7, AP3M1, MACC1, TUT4, ZNF655, NEBL, SCARB2, NCBP1, HIBCH, TAF8, ROBO2, PIK3CA, PSMD1, FAF1, SERPINB9, RPS18, PRAME, HECTD1,
BSDC1, PDE3B, PCCA, KIFC3, PCMT1, HOXB4, ACYP2, ILRUN, PSIP1, DCAKD, PDLIM7, C1RL, MORC3, GNPDA1, APOE, ELOVL6, OLA1, TNPO3, OSBPL8, BCL2L13, TTLL3, SETD1B, CDK6, ZFYVE28, FEZ2,
CUL5, ARHGAP35, CUL4A, SASH1, NIPBL, RAD18, VDAC1, CNOT6, RPS3, SESN1, ACSL3, CHD6, DIP2A, TNRC6B, RPS27, NCOA1, SMIM14, PIAS2, SUCLG1, XPC, CPED1, TTC17, TRAPPC13, NPLOC4, SNX29,
EIF4G3, TMEM131, AHCTF1, MAP2K1, HDLBP, THOC2, RPS6KA5, CTNNBIP1, AK1, CPSF6, RACK1, DAND5, INTS7, TRPM7, LUC7L3, MTOR, NUP205, IPO9, KIF13A, WDR44, SMIM44, PAFAH1B1, ZC3HAV1, HBA1, UQCC1,
PDCD11, SIPA1L3, MARCHF7, DNM2, XKR3, RBM33, CD164, ZYG11A, ELOVL5, FKBP14, MTMR14, DNM1L, SECISBP2L, TANGO6, RPS29, RNF216, RUVBL2, UTP14C, POLA1, RPS10, LRCH3, ASCC3, GGNBP2, KIAA0513, MIDN,
PSMB2, GCN1, VPS72, PEAK1, MGA, PLEC, ARL6IP1, MFHAS1, LOC112694756, ZMYM5, SMG1, FARSB, MCCC1, RPS21, PANK2, NAPEPLD, SLC23A1, CCNI, CARD11, FNDC3B, ADCY7, RASSF3, RERE, RRN3, CAP1,
ZZZ3, ADORA2B, NUFIP2, SDCCAG8, HNRNPF, XPO1, NR3C1, HBG2, YWHAZ, SCFD2, CLCN7, RPL38, MED17, PATL1, SAMD8, GTF2IRD2B, ATP5F1A, NQO2, LDHB, DYNC1LI1, DENND4A, TTC28, GPATCH8, ICE2, RTN3,
MAML2, REV3L, RSRP1, NUP133, ZMYM2, TPX2, MCAM, UBP1, SYNJ1, TOX4, ANGPT1, YLPM1, PCMTD1, SHLD1, BRAF, WWOX, MAP4, RAB6A, TAF1, TPT1, RPL32, RBPJ, MAPK9, ZER1, TCERG1,
PCED1B, RAP1B, MGME1, PDIA5, HERC4, FBXO31, MED13, PRPF8, ATP1B3, PTPRS, CATSPERB, GLCCI1, BSG, TET1, PPP1R12B, FNIP2, DYM, CEP85, NUP155, ADD1, SFMBT2, BICRAL, STK24, MYSM1, GBE1,
MTG2, ARHGDIA, ERC2, PLEKHA2, COX5B, OGA, AFTPH, GIPR, BRWD3, APLP2, ATAD1, UBAP2, KLHDC10, EXOC4, KANSL1, SLA2, MAP4K3, RPL13A, PRRC2B, PLOD3, STRBP, P2RX1, RLF, SMURF1, KCNQ5,
NUCB2, ZFYVE16, MAP1B, CNTNAP2, MIPOL1, PARD3B, STEAP1B, RAP1GDS1, PIK3C2A, ZNF573, DDX49, TEAD1, CALR, TSEN2, PRDX5, TMEM135, MRPS34, RSRC1, CORO7-PAM16, CAPN7, CLEC16A, MBTD1, PIGL, PAXBP1, RSBN1,
WEE1, PRR16, UBE2E1, INPP5F, RABEP1, TEX2, SLC39A14, HMGCS1, CTSD, NUP153, CAMK1D, BIRC6, ACBD6, NEK7, ANKIB1, NFATC3, TUBA1B, RYBP, SLC9D1, PRKAR1B, TRIM33

Down-regulated or lower (500):
SMC3, MAPKBP1, PPIG, PTGES3, CDCA2, MED12, MCF2L2, KDM1A, PSME3IP1, PJA2, FTO, TASOR2, PARK7, SREBF2, TMOD1, WRN, UBR4, IQGAP3, CTSC, DDX39B, DDHD2, H2AC6, NARS2, PPP4R3A, PTPN7,
SENP6, PDE8A, MAGI3, SEMA3A, SETD5, SLC25A21, FBXW7, SLC20A1, NOC2L, KDM2B, DDX6, CBFA2T2, RAI14, TMEM117, CASP8, OTUD7B, STK40, NFX1, SLTM, PRP4K, SYNRG, MAN1A1, AAK1, FASTKD1, CORO2A,
ZEB1, IARS1, NDE1, CYP20A1, HYCC1, PSMA1, NSD2, MTCL2, SLC7A11, APAF1, ERI3, NALF1, E2F3, RPS6KA3, ARID2, GLG1, LARP1, NCALD, NT5C3A, SLCO2B1, PHF3, CRLS1, CUL2, FOXN2, DFFA,
SH2B3, SLC16A1, FER, BHLHE40, PPM1G, NSUN4, AKAP9, SSBP2, CANX, POGZ, MMP12, MAP3K20, CFDP1, ZNF124, ZDHHC17, ZBTB38, ZNF148, RSRC2, MRPL16, TRAPPC12, PIP4K2A, TMEM43, STMP1, TIMP1, CRKL,
MKLN1, GRAP2, MAPK1, CORO1B, DMTF1, AIG1, MDN1, SNX2, INO80, SEPTIN11, PTPRC, TMEM267, RPS6KB1, ZC3HC1, SNU13, NAP1L1, TIAM2, PCSK7, EIF4G1, RHOH, TMEM209, ELOC, BRWD1, USP45, NBAS,
UBL4A, H2BC8, TMEM59, NOL9, BCL2L1, UQCRC1, TXLNA, COPA, NUCKS1, NDUFV3, GART, DHX9, CAB39, FBXL13, STXBP5, SLC29A2, CEP83, HOMER1, COMT, UBE2E3, TUT7, PPP2R2D, SMYD3, EEIG2, RNF149,
TBC1D8, CYRIB, ZNF292, ASH1L, ABCA7, YEATS2, RPS25, BCL6, RPL6, MLEC, ARHGAP21, HNRNPC, NUMA1, TOP1, ERBIN, PPP2R5A, NUP58, ELAPOR2, OCIAD1, ZNF586, MYO3B, AMBRA1, HEATR5B, BCOR, ABHD3,
NKTR, PRDX4, PSMD2, GPHN, JUP, CCAR1, TPM3, TANC2, PKP4, VIM, CDIN1, ESYT2, NFE2, FYCO1, ARHGEF6, NFE2L2, PDIA3, ROCK1, G3BP2, RANBP1, TRIM27, ACTR3B, ST6GAL1, FAM135A, ANP32B,
MAPK6, SSR1, CALU, MYO1D, LASP1, ANK1, IST1, NCOA6, FRRS1, IGF2BP2, UBE2V2, PRKCSH, EIF3M, TOP2A, RAD21, TMPO, FANCC, MTHFD1, GMPR, CENPK, CDC27, FGF13, EYA3, KAT6A, NUP188,
OIP5, DST, XPR1, NUP107, RCC2, SUMO2, FAM171A1, ATF5, CDC42BPA, FERMT3, LMBR1, NCOA4, SDAD1, CCT8, PUM2, IGF2R, ZNF106, PRRC2C, BCAT1, PSMD14, DCHS2, TFPI, PTGER3, XRCC6, DIAPH1,
LPIN2, IMMP2L, MNAT1, GNGT1, TNRC6A, PICALM, USP15, MRTO4, LCOR, RPRD2, HBS1L, GFOD1, SNAP29, CD81, CEP152, SND1, HLTF, CENPF, RABL6, MICAL2, ATF7IP2, ABL2, ABHD12, NR6A1, ARL15,
DDX50, NF1, EHBP1, CENPP, FTH1, DDX42, KHDC4, PITPNA, SNAPC3, KNL1, LONP1, LRP12, MARCHF3, METAP1, CAVIN1, CEP57L1, DOCK8, MAVS, CCDC57, ACLY, DHX15, ELOA, ITGB1, BST2, CCDC88A,
SON, AP3D1, DYNC1H1, SMAD3, ZNF611, KIF15, U2SURP, CIZ1, MTDH, SPATA17, RDX, MYB, ATG7, ZNF169, TGOLN2, CDC14A, CWF19L2, SCN9A, OSBPL3, KANK2, STRIP2, PRKDC, RTN4, CDKAL1, SQLE,
UBE2G1, KDM5B, TES, CAPZB, SIPA1L1, HP1BP3, NCKAP1, EIF4G2, MOB1B, ITSN2, DNAJC21, NUMB, ZCCHC14, GPC5, CLASP1, DCAF6, MRPL13, POLH, MYCBP2, DHFR, LARP4B, WASF2, ATAD2B, BAZ1B, RBBP6,
TLN1, ADGRE2, HSPG2, ITPRID2, PREPL, TTI1, RPLP0, ARID1B, LIMS1, TIPIN, TACC3, TOPBP1, NUDCD3, RFX3, KIF2A, CCNL2, MYLIP, FBXW11, CORO1C, NFATC2IP, SELENOI, PSMD5, YARS1, CAMKMT, STRN3,
PTMS, HSP90AA1, MBD4, PNPT1, GABPB2, CBFA2T3, STIM1, CYTH3, VEPH1, FBXL20, PHLPP2, SETX, POLR1B, MUSK, PSME4, PAPSS1, CARM1, BAZ1A, ATP2B4, NSD1, GTF2H1, BLVRB, NDC1, HNRNPUL1, ARID4B,
PGM3, H4C8, GAK, RNF215, LTBP1, URI1, EGFL7, HMG20A, ST3GAL3, XRCC2, UBE3D, KDM3B, CHD9, ATP6V0A1, CRLF3, PFKFB4, GPR137, POLR1A, RANBP3, PDCD6IP, PHACTR2, ZNF609, MAN2A1, P4HA1, RHOA,
ST3GAL2, PSMC2, EFCAB10, HERC2, ACTN4, STAT3, MCFD2, MBOAT2, NMRAL1, GOLGB1, ITGA5, LMTK2, UTRN, SP3, SYNGAP1, DIDO1, FRYL, ILF3, RPS8, ABCF1, DENND1A, PIK3CB, SRSF11, GTF3C2, XYLB,
SEL1L, FLT1, PCBP2, LUZP1, ZKSCAN5, RPS11, ZNF562, F8, IRF3, GK5, MRPS18B, MEIS2, CCT3, LDLRAD3, CREM, PRKAR2B, CEP85L, GCC2, NFAT5, CMPK1, ACTL6A, GLYR1, KLHL20, SEC23IP, MZT2A,
LRRC8B, BZW2, DHDDS, MYL6, ENO1, PCDH9, ATP2A3, PPP2R5E, MAPK8, ITGB3BP, ATAD2, CD44, ZMYND8, DBT, COXFA4, MRPS27, MINDY2, EIF3H, GCLM, GALNT2, DGCR8, BACH2, DLG1, BTBD1, FN1
